LJP006 MCF7 24H-BI-2536-0.12
Homo sapiens, Enrichr library LINCS L1000 Chem Pert

Set type: genes differentially expressed after treatment with a drug or compound
Resource: https://clue.io/

Up-regulated or higher (23):
AGT, ALDOC, BEX1, CDC20, CEMIP, FEZ1, GABBR2, GATA6, H1-2, H2AC6, HACD1, ITGA6, LGMN, MT1F, MT1G, MT1H, MT1M, MT1X, PLK1, PSMB8, SCRG1, SLC39A14, STXBP1

Down-regulated or lower (40):
ABLIM1, AKAP12, CA12, CCNE2, CDK2, CEACAM1, CYP4B1, DTL, E2F8, FGFR2, FXYD3, GDF15, GOLM1, GUSBP3, ICAM3, IER3, IFI44L, IGF1R, IGFBP4, KLHL21, KRT23, LHX2, LOXL1, LY6E, MCM2,
MMP9, NETO2, PLAGL1, RAB31, S100A2, S100P, SCGB1D2, SCGB2A1, SCGB2A2, SCNN1A, SFN, SPP1, SRPX2, TACSTD2, UGCG
